LY-2584702 (tosylate salt)_NCI-H1792
Homo sapiens, Harmonizome dataset Tahoe Therapeutics Tahoe 100M Perturbation Atlas

LY-2584702 (tosylate salt) perturbation in NCI-H1792 cell line (Tahoe Therapeutics)

Set type: drug perturbation
Association: gene-drug perturbation associations by differential expression of gene following drug perturbation
Measurement: gene expression by RNA-seq

Increased expression (100):
AKAP12, SDK1, FN1, GAPDH, ITPR1, EFNA5, CAMK1D, IGFBP3, ABTB2, ITGA2, LOX, HMGA2, PHLDA1, AGAP1, MAGI2, NAV2, SOD2, CDCP1, GPRC5A, TGM2, HIVEP2, MAP4K4, NDRG1, CA12, ANGPTL4,
EGFR, PDE4D, LRRFIP1, DST, PITPNC1, FAM20C, MTSS1, CDH13, TIMP1, SERPINE1, PSD3, GBE1, HSP90AA1, IFI44L, GRB10, GALNT18, EIF2AK2, MSRB3, ANTXR2, CD44, PARP14, APLP2, MAML3, FNDC3B, PCBP2,
DOCK5, SEPTIN9, RAD51B, PKM, ASPH, NRP1, B2M, NAV1, MT2A, SMAD3, PLIN2, ATXN1, IFI6, VEGFA, IMMP2L, EDIL3, SIPA1L1, MACF1, LDHA, ITGAV, STC1, MYO10, PYGL, SAMD9, SRRM2,
NPAS2, LAMC1, MX1, PMEPA1, BNIP3L, HMGA1, NRG1, USP34, LHFPL2, AADAC, PLOD2, FER, MSN, PTK2, ECE1, LOXL2, DAB2, MAML2, DTNA, ENO1, TIMP2, ITGB3, MCL1, MEF2A, IL6ST

Decreased expression (100):
HSPA5, HSP90B1, NAMPT, RBM39, TMSB10, KDM3A, GOLGA4, PTMA, CD55, FTL, RAB1A, IER3, RPLP1, USP3, OGA, RICTOR, BASP1, LMAN1, COXFA4L3, GNAS, HDLBP, CANX, WDR45B, CALR, HIF1A,
TMEM263, MARCHF6, CNOT2, WAC, NPEPPS, KDM2A, NCOA7, SPAG9, PTGS2, HSP90AB1, GARS1, TAF1D, RPS21, SRP54, SLC38A1, COPA, DNAJC1, CSGALNACT1, UBR5, PIK3C2A, NIPBL, KMT2C, PDIA4, RPL35A, PJA2,
ELL2, LCORL, TPT1, PRRC2C, PUM2, RLF, TRIO, PPP2R2A, DLG1, BZW1, STRN3, MORF4L2, ERO1A, TRA2A, RPS24, VDAC1, RNF145, ARID4B, KPNB1, RAD21, CYP1B1, COL12A1, MARS1, TNKS, OXSR1,
USP15, EPS8, EIF1, LRRFIP2, CTNND1, GSTP1, COPB1, SF3B2, ARFGEF2, YME1L1, YBX1, YBX3, RPL12, GFPT1, SEPTIN7, MAP3K2, RPL34, HNRNPU, MON2, ANKRD11, NOP58, HSPD1, TARS1, COG5, CDC73
